Thalidomide-113 mg/kg in CMC-Rat-Liver-3d
Rattus norvegicus, Enrichr library DrugMatrix

Set type: genes differentially expressed in rat or human cells and tissues after a compound
Resource: https://ntp.niehs.nih.gov/drugmatrix/

Up-regulated or higher (306):
Upb1, Cdo1, Lamtor2, Eef2, Apoa2, Nlgn2, Msrb1, Echdc2, Fbxo9, Tsen34, Pmpca, Anapc11, Mat1a, Retreg1, Ttc1, Zfp354a, Cox14, Ang, C5h1orf50, Sar1b, Stx5, Pacc1, Haao, Gstm1, Gsta3, Uox,
Akr7a3, Prdx4, Pon1, Gch1, Mrps23, Yrdc, Abcb11, Aldh6a1, Asgr2, Ndufa5, Timm10, Uqcc2, Enpp2, Ltap1, Cpt1a, Grpel1, Tmem50a, Cd74, Macrod1, Dnpep, Psmb3, Mrpl43, Nit1, Psmb4, Dhrs11,
Rab29, Rps15, Adora3, Tmem53, Uqcrh, Rarres2, Commd6, Sdc2, Cela1, Cyp3a23-3a1, Ndufv2, Laptm4b, Ethe1, Slc39a4, Abat, Gdf15, Atp6v0b, Tmem256, Mrpl16, Rpl10, Prelid1, Arl1, Atp5mf, Adh4, Gnmt,
Uxt, Abhd2, Pyroxd2, Mpst, Enpp3, Rpl39, Pgcka1, Slc2a9, Isca2, Slc10a1, Rbp1, Bckdhb, Decr1, Inmt, Atp5f1c, Cyp8b1, Urod, Cbr4, Slc22a1, Rexo2, Rps17, Psmb7, LOC679725, Ca5a, Eif5,
Trappc6a, Sod1, Trappc1, Gc, Ahcy, Alkbh3, Klf9, Rnf19a, Rps10, Dus1l, Exosc5, Acox2, Arg1, Cdc50a, Glul, Fbxw5, Abcb6, Rpl32, Hdip1, Cops4, Stap2, Tmem208, UGT1A6, Fcgrt, Pfdn1,
Diaph1, Nsmce1, Emc3, Hsd17b2, Map2k5, Wfdc2, Ppp1ca, Churc1, Gadd45gip1, Mrpl9, Isoc2b, Ldhd, Ndufb8, Slc22a18, Sds, Pnpla2, Ftcd, Kptn, Tacr1, Ak3, Clybl, Use1, Ephx2, Qsox1, Acaa2,
Cidea, Cr1l, Ca3, C9, Cdip1, Stac3, Gstt3, Dhdds, Tmem147, Atp6v1f, Rab17, Tpd52l2, Mrps35, Herpud1, Lias, Tmem205, Mrpl32, Mrpl28, Ivd, Txn1, Nudt16l1, Ankrd46, Ctsl, Gchfr, RGD1564906,
Lage3, Pdcd2, Tmem218, Aifm1, Cyp3a18, Bag3, Fahd2a, Fmo5, Stat2, Rpl12, Pfkfb1, Mterf4, Fmo1, Cfap20, Mrps33, Slc25a30, Sult1e1, SULT1C1, Man2c1, Mrpl14, Tgoln2, Ndufs7, Cnppd1, Tspan12, Jagn1,
Selenoh, Pold4, Acads, Yipf5, Gabarap, Prph, Rpl35a, Yipf1, Cyp7a1, Sdhb, Pfdn5, Bnip3l, Nme3, Tst, Babam2, Aox1, Ugt2b15, Hmga2, Cldn3, Gamt, Sult1a1, Naxe, Xylb, Fkbp11, Rpsa,
Inhbe, Clu, Mgmt, Psmc2, Glyatl2, Ubl3, Jade1, Cyp2e1, Selenof, Ugp2, Nme2, Cyp2c6, Stn1, Mrps7, Vps51, Hccs, Polr2i, Ctsh, Erlin1, Ndufa3, Pitpnb, Bri3, Gtf2h5, Rcl1, Cyp2a2,
Lamp1, Slco2b1, Psme1, Washc3, Tmem223, Tmed10, Clk4, Hsd17b10, Acadl, Grhpr, Tpsb2, Pbld1, Rbis, Tmem176a, Pxmp2, Slc8a2, Papss2, Serpina10, Acsl4, Lhpp, Nedd8, Ephx1, Tmbim6, Gsta2, Timm8a1,
Amfr, Rbks, Ces1c, Cyp1a2, Hacl1, Timm13, Glrx3, Naxd, Gstp1, HSD3B, Ube2b, Zeb1, Usp18, Atp6v1c1, As3mt, Fuca1, Snrnp27, Rpl29, Reep6, Thap3, Fah, Sertad1, Fmo3, Atp5mc1, Nfib,
Ttn, Hsd3b7, Spp2, Pebp1, Rdh16

Down-regulated or lower (294):
Abcc6, Acadm, Acadvl, Acly, Acox1, Acsl1, Acss2, Acta2, Acy1, Adh1c, Adhfe1, Adi1, Adipor2, Adtrp, Agpat2, Akr1c14, Akr1d1, Akt2, Alb, Anpep, Apcs, Apoa1, Apoa5, Apoc1, Apoe,
Arap1, Arl6ip5, Tat, Atp5f1a, Atp5mc3, Atp5pb, Atp6ap2, Avpr1a, Azgp1, Baat, Bcap31, Bkgd, Bltp1, Bmal1, Bzw1, C13h1orf115, C3, C4bpa, C4bpb, C5h1orf210, Calm2, Cbs, Ccdc47, Cd14, Cdh1,
Cebpa, Cept1, Cfi, Chka, Cib1, Cideb, Clp1, Clpx, Col4a1, Comt, Copa, Cox5a, Cp, Cpb2, Cpn1, Crot, Cth, Ctsc, Cxcl12, Cyb5a, Cycs, Cyp2c11, Cyp2c22, Dcxr, Dek,
Depp1, Dgat2, Dhtkd1, Dio1, Dmgdh, Dnase1l3, Dpyd, Dram2, Dstn, Dusp11, Dynll1, Dynlt3, Ebp, Ece1, Echdc1, Eef1b2, Ehhadh, Ei24, Eif4g2, Fabp7, Fads1, Fasn, Fbp1, Fbxw11, Fetub,
Fgb, Fth1, Furin, G0s2, G6pc1, Gars1, Gbe1, Gck, Gckr, Gclc, Gclm, Gda, Gdi2, Gfm1, Gldc, Glod5, Gnai3, Gnpnat1, Hadh, Hao2, Hnrnpk, Hnrnpm, Hp, Hrg, Hsbp1,
Hsd17b12, Hsd17b6, Hspa5, Hspa8, Hspb8, Hspe1, Htra1, Id2, Igfbp3, Insig2, Itih3, Itih4, Kank1, Kdelr2, Pnp, Klkb1, Kynu, Lamtor1, Lcat, Ldha, Ldhal1, Lipc, Litaf, LOC120101643, LOC685548,
Lrp1, Lsr, Lyve1, Mal2, Manf, Maob, Marchf6, Mbl1, Mdh2, Me1, Mgst1, Micos10, Mogs, Mpc1, Mrfap1, Msmo1, Mst1, Mtarc1, Mtch2, Mtor, Mvd, Myh9, Nfe2l2, Nit2, Nnt,
Notch2, Npc2, Npm1, Nrep, Nsdhl, Nt5e, Nudt4, Nudt7, Nupr1, Oaf, Os9, Osgin1, Otc, P4hb, Pah, Pcbp1, Pck1, Pdia4, Pdia5, Pecr, Pex5, Pgk1, Pgrmc2, Phb2, Phlda3,
Pigr, Pkdcc, Pklr, Plaa, Plg, Pmvk, Pnrc1, Pon2, Ppa1, Ppp1r3c, Prdx1, Prkd3, Prodh2, Psma1, Psma6, Pttg1ip, Rab38, Rbm39, Rdh7, RGD1561181, RGD1565157, RGD1565889, Rheb, Rida, Rnase4,
Rpl23, Rpl6, Rps19, Rps20, Rps3a, Rps6, RT1-Da, Samm50, Sc5d, Sccpdh, Scp2, Sec11a, Sec22b, Sec63, Selenop, Serp1, Serpina3c, Serpind1, Serping1, Shfl, Shmt2, Sigmar1, Slc16a1, Slc19a2, Slc27a2,
Slc34a2, Slc39a8, Slpi, Smim14, Smpd1, Snrnp25, Snx3, Sod2, Sparc, Spcs3, Sptbn1, Sqor, Srsf5, St3gal6, Sub1, Sult2a1, Sumo3, Sypl1, Tardbp, Tars1, Tbca, Tcp1, Tfrc, Tm4sf4, Tmed2,
Tmed7, Tmed9, Tmem14c, Tmem150a, Tprg1l, Tpt1, Tram1, Tsc22d1, Tsku, Tubb4b, Ubqln1, Urah, Uso1, Vdac2, Vdac3, Vkorc1, Vtn, Zc3h15-ps3, Zfp36l1
